# Defective Structural Processing Relapsing-Remitting GSE66573 1

Organism: Homo sapiens
Source: Enrichr library RNAseq Automatic GEO Signatures Human
Set type: genes differentially expressed between conditions of a GEO RNA-seq study

Up-regulated or higher (250):
ARL11, ITPK1, BATF3, IGKV1-16, DHRS7, NDUFS4, MRPL14, ZNF622, IDSP1, GGT1, IL1RN, ATP5F1E, CAMLG, LST1, TPI1, IGKV1-6, EMC3, GNAI2, TXNDC12, SERPINB1, GSN, RP11-73M18.2, PARVB, LSM10, USF1,
NDUFB3, MYL12B, C19orf38, CCNDBP1, NOP10, SRGN, CSTA, ATP6V0D1, RPL39, AIF1, H2AZ1, H3-3A, RPS18, RPL27, CLIC1, GNG11, COX7A2, TRIM21, PSMB7, GSTO1, PGK1, AIFM3, SMIM3, TREML1, MYL6,
IGLV7-43, COTL1, CTSH, ABHD4, TUBA4A, MRPL22, GNG5, CLEC4E, TMEM258, P2RX1, ATP6V1E1, UNC13C, DDO, NDUFA6, BIN2, UQCR10, POLB, ACTR1A, THOC5, COX6A1, TALDO1, RPS15A, CABP7, NFAM1, DAD1,
TBXAS1, HSBP1, TRPM4, CCDC149, PELO, BCL2A1, TANGO2, TMEM59, HLA-DQB1, CNPY3, PRDX4, GAPDH, SH3BGRL3, ISG20, NSFL1C, MTRNR2L1, CLEC4A, YIPF1, TUBA8, MTRNR2L8, RTF2, MCEMP1, RPS27, MRPL54, ARPC2,
GABARAP, DYNLT1, HTATIP2, NDUFS5, PFKFB4, CDKN1A, NCF1B, IGLV2-14, RSPH14, FES, EAPP, SLC46A2, RPS20, TUBA1A, CST3, NDUFA1, RPS10, MYO7B, SSR2, RUFY1, CATSPER1, CMTM2, ATG3, PF4, SLPI,
DHRSX, PRR13, MPZL1, S100A11, RPS6KA1, PAK1, SMARCD3, NINJ2, PSD4, CAP1, SF3B6, MPC2, BRK1, RPL32, LILRB2, UBC, TIMP1, RNASE2, HLA-DRB5, COXFA4, PPBP, COMMD6, RAC1, LGALS1, RNPEP,
FFAR2, GAPT, NAGK, IFI27L2, CAMP, CD48, SULT1A4, NMI, S100A8, CRTAP, GLIPR2, SERPINA1, ATP5MF, TNFRSF8, POLR2J, FTH1, PFDN5, OSER1, COX4I1, BLOC1S1, B2M, FCER1G, MSRB1, PI3, HCK,
FAM32A, ATP5PO, MTHFS, COX6B1, RPL24, CDC42EP2, TXN, LY96, PSENEN, PMF1, S100P, COMMD9, RBP7, RPS14, NDUFS3, RSPH9, IGBP1, UBL5, CD300LF, TNFRSF10C, ATP6V0E1, NINJ1, NDUFB6, RPS13, SUPT4H1,
CARD16, RNASE6, OS9, CKLF, RPL41, S100A4, MTRNR2L11, RAC1P2, HNRNPC, GMPR2, RHOG, NFE2, RPL30, RAB5IF, ARPC3, PSMA6, LAMTOR1, NCF2, PGD, PSMB8, FLOT1, COX6C, SEPTIN5, GMFG, AOAH,
IL1R2, COX7C, CSF2RA, BST1, SDF2, LILRA5, CD300LB, BID, SQOR, COX5B, VAMP3, CXCR1, S100A9, RPN1, CYREN, CKS2, MTRNR2L12, PPP1R11, FAU, RAB8A, SF3B4, S100A12, ARPC4, RILPL2, CHMP2A

Down-regulated or lower (250):
PLXNA1, UBE2G2, NUDCD2, LPIN1, BICDL1, NNAT, BCL9L, PAN2, KANSL1L, NAA16, SEMA4C, KIF16B, EML5, PHF10, DOCK3, MAPKAPK5, URB1, TXK, DENND11, ZNF529, CDC14A, ITGA6, NT5E, ABHD18, NKTR,
GOLGA8B, ETS1, SDK2, ZNF761, QSOX2, DFFB, CRIM1, POLR1A, SUV39H2, PLEKHG1, OSBPL3, S1PR1, PXYLP1, PKD1P6, SLC20A2, STARD9, RGPD5, HIVEP2, MINDY2, RPAIN, ZC3H8, PIGL, PHC1, GALNT12, GARRE1,
FAM120C, SLC35A3, TRIB2, CEP104, OFD1, KLF8, HACE1, AXIN2, ZNF714, TTF2, NUP210, CEP85L, NR3C2, ESYT2, SYNGAP1, TBC1D4, ZNF395, RP11-287D1.3, NIPA1, ADAT2, ZNF37BP, SPIN3, PPAT, ZNF623, DEMA1,
CSPP1, ZNF605, HNRNPH1, ZNF831, CEP68, MFSD6, SLC16A4, TAF4B, RASGRF2, FCRL1, EP400, ADHFE1, SINHCAF, TSHZ2, ANKDD1A, CCDC66, IKZF2, DOCK9, ABLIM1, CHD9, RRN3P1, ZBTB40, ARID1B, AC024560.3, OSBPL10,
TNRC6C, NAA30, ZFTA, SLC38A11, MDN1, DGKE, GGNBP1, AQP3, ACVR1C, CARF, TRBJ1-5, SATB1, SUN1, ZNF331, RP11-27I1.4, BRD1, CR2, HERC2P9, AMIGO1, ATM, ZNF275, NUDT11, OLA1P3, RCAN3, SRSF5,
RAD52, ZNF891, GALNT4, BTG1P1, MAGEE1, PFN1P6, AKAP1, GPR75, PDPR, ZNF236, IL7R, MPRIP, URB2, PRKCA, KLHDC1, RASA3, LRP8, ZNF827, CTAGE7P, SPTBN1, TMEM182, RAB30, EFCAB13, ODF2L, TEX21P,
ZC3H12D, AGAP5, SLC7A6, PDXDC2P, GUSBP1, COBLL1, TMEM106B, ITPR1, AC068134.10, BACH2, DGKH, CH507-9B2.9, SH3YL1, RP11-632K20.7, SLFN12L, FCRL2, RP3-477M7.5, ZNF599, SLAIN1, GPRIN3, MRPS31P5, POLR3E, PALS2, PFN1P2, ACADSB,
PLCG1, MYC, AGK, AMIGO2, SGPP2, PARP15, ENO2, TRAF5, ILF3, WDR27, KLHL36, CDC7, BLOC1S6, ITK, ENOSF1, KCNQ5, DBR1, MSI2, TUT4, TCF7, KIF5A, ZNF780B, DNAJC16, NECTIN3, FAM241A,
EIF3EP1, AGBL2, B4GALT4, ITPR3, NR1D2, EEA1, KPNA5, PKD1P1, ZFP69B, TAF4, PPM1K, PHC3, ZNF251, NEMP2, ERBB3, CFAP44, SRSF8, ATP8B2, SYNJ2BP, AGAP6, ADAM32, MTX3, MTR, NBPF15, NEDD4,
PLCXD2, OTUD3, RP11-353N4.5, ALG13, ZBTB25, NIPAL3, TCAF1, SS18L1, ACSL6, LBH, LEF1, NLRC3, CBFA2T2, DPY19L4, ADAMTS1, ZNF566, AC000078.5, GLCCI1, BAG3, PAX5, GPRASP1, NPIPB4, HEG1, FNBP4, CAMK4

Study: GSE66573
